Organism: Mus musculus
Source: Enrichr library TF Perturbations Followed by Expression
Set type: genes differentially expressed after knockdown, knockout, mutation or overexpression of the named gene
Resource: http://www.ncbi.nlm.nih.gov/geo/

Up-regulated or higher (168):
Cdh1, Focad, Dmrta1, Esm1, Bicdl1, Abtb3, Adgrg3, Pde7a, Dusp6, Klrk1, Rnf19a, Abi3bp, Dapl1, Acp3, Pde3b, Plat, Uty, Cysltr1, Iqgap2, Sidt1, Tnfsf14, Tmem176b, Itga7, Mtus1, Ifitm1,
Slc35g1, Lonrf3, Cldn10, Inafm2, Cnga1, St8sia1, Ifitm2, Themis, Tmem176a, Ryr1, Bcl2, Plac8, Nkg7, Adcy6, St3gal6, Slc20a1, Galnt9, Il1rl2, Mal, Il18bp, Scart1, Mfsd6, Mcoln2, Pou2af1, Cxcr6,
Rrp12, Gab3, Gpat3, Ifi44l, Il17re, Smoc2, Aqp9, Lgals3, Tgfb3, Ehd3, Dph5, Sema4a, Il4, Nme4, Cep290, Prelid2, Ankrd35, Mboat1, Golm1, Fbn2, Enc1, Scg5, Tbc1d4, Serpina9, Pde5a,
Stmn2, Dzip1, Lrrc75b, Pus7, Nqo2, Fam78a, Ar, Ifng, Tm6sf1, Gramd2b, Pip4k2a, Atp10a, Klrc1, Tcf7, Gzmk, Zfand2a, Dusp10, Wnt5b, Tmigd1, Lypd6b, Pxylp1, Qpct, Ptrh1, Ostf1, Eomes,
Nmrk1, Igfbp4, Gpr183, Fes, Ccl4, Tnfsf8, Atp8b4, Lair1, Myo6, Ccl5, Slc22a4, Bik, Kcnmb4, Lhfpl3, Mettl1, Abhd15, Nefl, Aqp3, Plekho1, Cpe, Slco3a1, Tgfbr3, Foxq1, Lmo4, Slc41a2,
Tdrp, Il17a, Stt3b, Slc30a4, Dennd2d, Commd8, Dse, Mx1, Slpi, Pik3ip1, Nebl, Susd3, Ntrk3, Vipr1, Evi2a, Lancl3, Ggt1, Pkp4, Sema4f, Il22, Luzp1, Mctp2, Appl2, Cemip2, Ggt5,
Klrd1, Gypc, Rexo2, Dennd4c, Cacnb3, Il21, Daam1, Emp1, Hs3st3b1, Rrp15, Ddx3y, Ramp3, Rflnb, Pdlim4, Drc1, Ube2e2, Pxdc1, Afp

Down-regulated or lower (323):
Nxnl2 Tmem154 Ttc39c Phlpp1 Tnfrsf13b Cacna1s Axl N4bp1 Pakap Gem Agl Tlcd5 Elovl4 Mgst2 Zdhhc23 Kcnk6 Chst15 Kif13a Rhod Ccr9 Gata3 Ccr3 Gramd1c Cnrip1 Rragd
Itgb8 Pls3 Eif4e3 Anxa4 Hsd3b7 Nek8 Fam174b Actg2 Gpld1 Tmbim1 Cd86 Prg4 Cc2d2a Nol4l Reep5 Alcam Xaf1 Irf8 Csf1 Snx13 Arhgap20 Socs1 Prdm1 Rps6ka1 Gad1
Ift80 Fbxl3 Birc5 Cd200r1 Actr3b Map2 Matk Dusp14 Foxa1 Kctd12 Serinc5 Phlda1 Ccn4 Tlcd2 Tceal8 Zc3h12d Capsl Snx16 Rwdd2a Sapcd1 Sh3rf1 Dhrs3 Arl6 Cd81 Muc1
Samhd1 Irf1 Eva1b Agpat4 Lrrn4 Celf5 Lamc1 Zbtb32 Pglyrp1 Pdcd1lg2 Neb Pard6g Ccrl2 Coq8a Capg Lxn Cybb Hoxb3 Adora2a Cpm Endod1 Sec16b Slc9b2 Pex11a Gas2l3
Areg Lrrc61 Ebi3 Chdh Cobll1 Cerk Ctsh Gadd45g Fhip1a Itpripl2 Tent5a Pcyt1a Ripk4 Cdc50b Procr Npas4 Itm2a Adamts6 Nxpe4 Tmem158 Slc35d3 Zcchc18 Hsf2 Ppp1r3b Lgmn
Ptprj Vps54 Cd80 Il1rl1 Izumo1r Bicd1 Gpr15 Lclat1 Bex1 Trib1 Dst Rfk Rapgef5 Atp6v0e2 Scin Nid2 Rasgef1b Metrnl Tjp2 Cnksr3 Fabp5 Atp6v0d2 Gpr25 Ociad2 Mpzl2
Cd8b1 Gzmb Gdpd3 Mageh1 Cd38 Penk Gbp3 Ikzf2 Klrg1 Sh3gl3 Lyrm4 Ripply3 Samsn1 Dusp4 Myo1d Prnp Glcci1 Ift43 Bambi Ndrg1 Gprasp2 Raph1 Rapsn Cldn25 Cd274
Mmd Pon3 Cd27 Postn Dnajc12 Il10 Ky Ccnb2 Ikzf4 Bcl2l15 Arhgef5 Stx11 Cd79b Rel Rhoc Ift70b Slc17a5 Sdhaf1 Dynlt5 Ston1 Ptger4 Tmem51 Ddx43 Tnfsf10 Rnf216
Krt18 Magi1 Zc3h12c Gpr83 Ypel4 Ctla4 Prickle1 Icam1 Gata1 Rbm11 Frmd6 Itgae Patl2 Il2ra Tacc2 Selenom Scamp1 Gbp7 Fam110a Upp1 Myadm Bmpr2 Ptprf Nckap5 Hhex
Il17rb Sesn1 Tgfbr1 Nfkbiz Ms4a1 Pdcd1 Rin2 Tnfrsf4 Cmtm7 Tktl1 Myo3b Hoxb4 Snx18 Havcr2 Hpse Wls Csrp2 Nrbp2 Tnfrsf18 Cxcl11 Fah Depdc1a Whrn Pik3r3 Rasgef1a
Kcnf1 Swap70 Ets2 Rgs16 Prdm5 Suox Inpp5f Ncmap Sh3bgrl Rbpms2 Laptm4b Nucb2 Nrp1 Matn2 Slc14a1 Ecm1 Fgl2 Gimap5 Ppil1 Epcam Ephx1 As3mt Xist Casp7 Cass4
Pnkd Baiap3 Arl5a Nfil3 Lta Hspa2 Gpr160 Mpzl1 Mreg Csgalnact1 Kdf1 Phtf2 Perp Plekhd1 Sdc4 Gpr65 Traf4 Zbtb10 Pim1 Gpx7 Itih5 Nrn1 Ier5l Snx9 Cd72
Ldhb Slc15a3 Cd83 Myo1e Slc24a3 Plin2 Slc22a2 Mid1 Slc7a10 Tnfrsf9 Niban1 Cish Src Tox Gnb4 Gucy1b1 Gjb2 Nap1l3 Entpd1 Bcl3 St6galnac1 Ccr8 Plxnd1

Gene set: FOXP3 DEFICIENCY MOUSE GSE35543 CREEDSID GENE 3037
Study: GSE35543
